CRCGN013_HEPG2_24H:D10
Homo sapiens, Harmonizome dataset Carcinogenome Chemical Perturbation Carcinogenicity Signatures

2-chloro-p-phenylenediamine sulfate 5.0 um perturbation at 24 h in HEPG2 (Carcinogenome)

Set type: small molecule perturbation
Association: gene-small molecule perturbation associations by differential expression of gene following small molecule perturbation
Measurement: gene expression by L1000 assay

Increased expression (35):
- STAP2 (signal transducing adaptor family member 2)
- CARMIL1 (capping protein regulator and myosin 1 linker 1)
- MYLK (myosin light chain kinase)
- AXIN1 (axin 1)
- HERC6 (HECT and RLD domain containing E3 ubiquitin protein ligase family member 6)
- ABCB6 (ATP binding cassette subfamily B member 6 (LAN blood group))
- UGDH (UDP-glucose 6-dehydrogenase)
- RPP38 (ribonuclease P/MRP subunit p38)
- CBR3 (carbonyl reductase 3)
- UBQLN2 (ubiquilin 2)
- KLHL21 (kelch like family member 21)
- MOK (MOK protein kinase)
- BZW2 (basic leucine zipper and W2 domains 2)
- CXCR4 (C-X-C motif chemokine receptor 4)
- PPARG (peroxisome proliferator activated receptor gamma)
- TXNRD1 (thioredoxin reductase 1)
- MLLT11 (MLLT11 transcription factor 7 cofactor)
- ABCC5 (ATP binding cassette subfamily C member 5)
- CIAO3 (cytosolic iron-sulfur assembly component 3)
- RRAGA (Ras related GTP binding A)
- MINDY1 (MINDY lysine 48 deubiquitinase 1)
- NR3C1 (nuclear receptor subfamily 3 group C member 1)
- SYNE2 (spectrin repeat containing nuclear envelope protein 2)
- GATA3 (GATA binding protein 3)
- CTTN (cortactin)
- LCN2 (lipocalin 2)
- NUDT9 (nudix hydrolase 9)
- CBR1 (carbonyl reductase 1)
- CHN1 (chimerin 1)
- TATDN2 (TatD DNase domain containing 2)
- MYC (MYC proto-oncogene, bHLH transcription factor)
- FGD1 (FYVE, RhoGEF and PH domain containing 1)
- GFOD1 (Gfo/Idh/MocA-like oxidoreductase domain containing 1)
- HMOX1 (heme oxygenase 1)
- EVL (Enah/Vasp-like)

Decreased expression (31):
CDC20, PPP2R5E, CNDP2, PEG10, IARS2, ZNF586, EIF5, NISCH, NRIP1, HMGCS1, FOSL1, MARK3, HERPUD1, EGF, AKAP8, S100A4, SMNDC1, CCNB2, MAPK13, NUP85, USP6NL, PRPF4, PRPF39, PKIG, MAP4K4,
GDPD5, TOGARAM1, FDFT1, DNAJB6, BNIP3L, TXNIP
